# benserazide

Organism: Homo sapiens
Source: DSigDB
Evidence: expression signature from Connectivity Map microarrays

Down in PC3 cells (125):
ABCF2, ACTB, ADISSP, AKAP8L, ANAPC5, ANP32A, AP3B1, APP, ARF1, ARFGEF1, ATG7, ATP6V1A, ATP6V1C1, ATP6V1G2-DDX39B, B2M, BCL2L1, BHLHE40, BIRC5, BUB1, CALU, CCN1, CD59, CDCA3, CDK2, CHURC1-FNTB,
CLINT1, CLPTM1, COPA, COPE, CYB5B, DCTN1, DDA1, DDX39B, DDX3X, DHX9, EEF1A2, EIF5A, EPHX1, EXOC5, EXOSC2, FARSA, FCF1, FKBP1A, FLNA, FNTB, GANAB, GDI2, GLUL, GNS, GSTM4,
HMG20B, HMGA1, HNRNPC, HSP90AB1, ID1, IGFBP4, LDLR, LMAN1, LSM7, LY6E, MAP3K7, MAPK1, MAT2A, MCL1, MED8, MET, METTL13, MFN1, MIR3620, MPDU1, MRPS12, MTMR1, NAPA, NRBP1, NSD2,
OAZ2, OTUB1, PEG10, PFN1, PGD, PHLDA1, PKM, PLEC, POLD2, POLR2E, PPIE, PPP2R1A, PPP2R5D, PRKDC, PRP4K, PRPF31, PRPF4, PSEN1, PSMC3, PXN, RANGAP1, RDX, RPL11, RRM1, SEC23A,
SHMT2, SKP2, SLC29A1, SMARCA2, SNAP23, SNORD84, SPAG9, SRSF1, STAT1, STIP1, TAB2, TAF9B, TAGLN2, TMED2, TSN, TSPAN4, UBAP2L, UBE2G2, UBE4B, UROD, USP21, XPNPEP1, XPO7, YWHAE, YWHAZ

Up in PC3 cells (47):
ACACB, ACAP2, AIMP2, AKT3, ANKRD12, ATP6V0E1, COX5B, DHX29, EBP, EEF1D, EEF1E1, EIF5B, ENO1, ERAP1, FBXO11, GGCX, GRSF1, GUK1, H2AX, H3-3A, HSP90B1, IER3IP1, IK, MAGT1, MARCKS,
MCL1, MRPL52, NOP14-AS1, NPEPPS, NUCKS1, PGK1, PMCH, PRRC2C, RHEB, RPL14, RPL27A, RPL37A, RPL38, RPLP2, RPS10, RPS11, SNRPE, TCF3, TM6SF1, TMCO6, TRAM1, TXN

Down in SKMEL5 cells (1):
SMURF1

Up in SKMEL5 cells (1):
GNAL
